# SLC12A1

Organism: Homo sapiens
Source: Harmonizome dataset LINCS L1000 CMAP CRISPR Knockout Consensus Signatures
Set type: gene perturbation
Association: gene-gene associations by differential expression of gene A following perturbation of gene B
Measurement: gene expression by L1000 assay

solute carrier family 12 (sodium/potassium/chloride transporter), member 1. This gene encodes a kidney-specific sodium-potassium-chloride cotransporter that is expressed on the luminal membrane of renal epithelial cells of the thick ascending limb of Henle's loop and the macula densa. It plays a key role in concentrating urine and accounts for most of the NaCl resorption. It is sensitive to such diuretics as furosemide and bumetanide. Some Bartter-like syndromes result from defects in this gene. Alternative splicing results in multiple transcript variants encoding distinct isoforms. Additional splice variants have been described but their biological validity in humans has not been experimentally proven.[provided by RefSeq, May 2010] (NCBI Entrez Gene Database, 6557)

Increased expression (250):
ADIRF FABP4 GPM6B EIF2S3 CA2 LAMP3 DNAJA3 ACKR3 MT1X CYP4B1 IFI27 EIF5 STAT3 RGCC ANXA1 AKAP12 STOM CD93 HSPD1 EIF5A CSRP2 AQP1 PDE4B ISG20 MT1F
MT1G HBB ADD3 TSPAN3 MT1E FABP5 MT1M ALDH5A1 MYO1B ADH1B TUBB6 BTG3 COG7 FEZ1 ALCAM TMEM100 SELE CSTA CAV2 MT1H ID3 RAPGEF5 HSP90AA1 ALDH1A3 MT1HL1
RBBP4 LCP1 MCL1 ABLIM1 MT2A LMO2 IL6ST IFI16 RCAN1 ZNF423 CRK SLC39A8 MMP10 ID4 PTHLH EGFL6 GUSBP3 SERPINB9 LHFPL6 CAV1 KLK10 CHRDL1 RBMS1 GJA1 NTRK2
FHL1 MFAP4 NRN1 DCN CARMIL1 CDC42SE1 CLIC5 H2BC5 RARRES1 PFKFB3 MNAT1 LAMA4 ASS1 CD53 HSPA1A SLC16A1 THBS2 TNFAIP3 PLPBP CASP2 MED6 RSL1D1 PRSS21 DAXX NOLC1
BIRC3 PNO1 RMND1 CXCR4 PAPSS2 THBD CFD SLC17A5 SPRR3 DNAJA1 SET IGF2BP2 C1S HSPE1 TRIM22 DHRS3 NT5E HSPB1 CDKN1A DEFB1 CRYAB CRABP1 KRT13 PIGP ANOS1
ANO1 IFIT3 CANX MS4A4A COL14A1 GABPB1 FAR2 AK4 NPIPB3 SYNPO HSPB8 ECM2 UBFD1 NAB1 OXA1L DAAM2 ANXA2P2 EXOC5 ADAM12 CXCL12 SYBU MYO1C MRPL18 MYOF CXADR
RBM34 KLF9 ISLR GAB2 MXRA5 GRAMD2B IGF1 UBXN7 CTTN ERAP1 TMEM50B TMEM47 SLPI CFB FCGBP ATP6V1C1 EMP2 NFKBIA UBE2H PTGIS CD200 ADAM10 TFRC RAB29 SPTBN1
PALLD IGFBP2 ZNF652 SCRG1 TPD52L1 TRAM1 SRSF1 RASSF2 RFC5 MME TGIF1 REL GRK5 ID1 IFITM1 EBNA1BP2 NAT1 SLC16A2 CLDND1 GPRC5A RPS6KA2 HSPA2 VWF TMT1A EZR
TGFB3 ARHGEF6 CDH5 PIR ITIH5 SS18 GNA13 PI3 AREG ID2 HACD3 SSR3 FRZB SPARCL1 CFI S100P STC2 PMAIP1 SAP30 DCUN1D1 TFAP2C VEGFD ELF1 NPY1R MATN2
RAB8B MTUS1 ITM2C MX1 ATP5PD PCOLCE DAZAP2 PJA2 ATF3 TAP1 XPO7 LXN ZNF207 MXI1 CHD1 ZNF165 DRC9 JPT1 ESRP1 GABARAPL2 G0S2 APOLD1 CSRP3 CPT1A COL11A1

Decreased expression (248):
RPS4Y1, GNA11, PAN2, PCP4, PKM, TIMM22, TGFB1, TMEM158, FASN, ZBTB18, QPCT, NAPA, EFHD2, CENPT, TESC, DGKZ, CAMKK2, PIEZO1, GRB14, TOX3, AGR2, AMIGO2, DPM3, DEGS1, MMP7,
IPO13, NUSAP1, RERE, NPM3, G6PD, LMNB2, MTA1, EML3, PTMS, LSR, AKR7A2, DACH1, SKIC2, TGFBI, TPI1, NAXD, PLD3, PLXNC1, SREBF2, GGA1, BTBD2, RNF43, TST, DDAH1, CIT,
SMAD7, LGR4, SNAP25, LSS, PDLIM5, NUCB1, P3H2, ANKRD10, COPS7A, SCAMP4, DGS2, APOBEC3B, TFF3, MLPH, TBCD, CHMP6, LGR5, RTN3, SLC3A1, TTC38, NRGN, PMM1, ATP8A1, BCAT2, RXRA,
RORA, MPST, MYO6, RAPSN, LTF, AKT1, ABCC3, ACSL1, HS2ST1, HPN, EFR3A, PMM2, PCCA, ATG4B, RANGAP1, ATP6V0A1, APMAP, PRUNE2, TLN1, SLC47A1, CPVL, ZNF580, SRC, ERBB2, TRPM4,
H2AX, PLXNB2, AKR1B1, JUND, CAPG, IGFBP1, NSMF, TXNRD2, ACADVL, PKN1, DLK1, SNRNP70, NPY, LDOC1, ITGAE, DDX11, MAZ, FOXM1, TECR, C11orf21, MCRS1, AKR7A3, IMPA2, NFE2, AACS,
HMG20B, RTN2, NPTX2, MED15, CLDN4, ABCB6, TPSAB1, ARID1A, AP1G2, GGT1, PHYH, CST3, P4HTM, BAD, RNPS1, BIRC5, TPCN1, CLSTN1, INPP5A, AP2S1, KMT2B, CRLF1, HIP1R, MICALL2, CCDC92,
DMPK, DGCR8, SF3A2, SMARCB1, MINK1, ABCA2, DCAF15, ABHD17A, ENTPD6, SORBS2, SH3BGRL, KLHDC3, MAP7, GRIA2, PNPLA6, ARFGAP3, ANO3, NELFB, SLC25A1, OBSL1, FAAH, PCYT2, NBEAL2, SCARB1, AGRN,
MBD3, MICU2, DVL1, SFI1, NVL, FST, SMYD3, FXYD2, PDZK1IP1, ANKRD36, SLC7A8, DES, STRN4, TOM1, SMTN, ENC1, MANSC1, SEC16A, MGAM, NECTIN2, MAP2K2, CTNNBIP1, KDELR1, ACTN4, KDM5D,
PDLIM3, CNR1, GLB1L2, IFT122, DCXR, LRBA, MRPS2, CDC42EP3, NUDCD3, BSG, SLC25A14, CFTR, CDC34, STK25, MIPEP, PFKM, INPPL1, NRSN2, GLS, CENPU, ARHGAP22, CAMK1, PNKP, INTS1, TACC3,
DLGAP4, ZSWIM8, STAP2, GCNT1, OGFOD3, SPEN, HOXC6, PRRC2A, PTP4A3, PLOD2, TROAP, VTCN1, CAMK2B, POLE, EFNB2, SLC4A3, OTUD3, SLC25A11, PRKAR1B, ARHGAP1, TMEM106C, NEDD4L, GPR88

Link: https://ncbi.nlm.nih.gov/gene/6557
